CPC006 SKM1 6H-piplartine-10.0
Homo sapiens, Enrichr library LINCS L1000 Chem Pert

Set type: genes differentially expressed after treatment with a drug or compound
Resource: https://clue.io/

Up-regulated or higher (102):
- ABCD3 (ATP binding cassette subfamily D member 3)
- ACAA2 (acetyl-CoA acyltransferase 2)
- ACSL5 (acyl-CoA synthetase long chain family member 5)
- ADH5 (alcohol dehydrogenase 5 (class III), chi polypeptide)
- AGO2 (argonaute RISC catalytic component 2)
- AKAP13 (A-kinase anchoring protein 13)
- AKIRIN2-AS1
- ALDH18A1 (aldehyde dehydrogenase 18 family member A1)
- ANK1 (ankyrin 1)
- ASAH1 (N-acylsphingosine amidohydrolase 1)
- ATAD2 (ATPase family AAA domain containing 2)
- AURKA (aurora kinase A)
- B9D2 (B9 domain containing 2)
- BCL7C (BAF chromatin remodeling complex subunit BCL7C)
- BTF3P11 (basic transcription factor 3 pseudogene 11)
- C1orf116 (chromosome 1 open reading frame 116)
- CALU (calumenin)
- CCND1 (cyclin D1)
- CCND2 (cyclin D2)
- CDHR1 (cadherin related family member 1)
- CEP104 (centrosomal protein 104)
- CLEC16A (C-type lectin domain containing 16A)
- COIL (coilin)
- COL10A1 (collagen type X alpha 1 chain)
- COPZ1 (coat protein complex I subunit zeta 1)
- CYP2W1 (cytochrome P450 family 2 subfamily W member 1)
- DBH (dopamine beta-hydroxylase)
- DICER1 (dicer 1, ribonuclease III)
- DNMT1 (DNA methyltransferase 1)
- DR1 (down-regulator of transcription 1)
- DTNA (dystrobrevin alpha)
- DYRK1B (dual specificity tyrosine phosphorylation regulated kinase 1B)
- EI24 (EI24 autophagy associated transmembrane protein)
- EPS8 (EGFR pathway substrate 8, signaling adaptor)
- ERLIN1 (ER lipid raft associated 1)
- GAPDH (glyceraldehyde-3-phosphate dehydrogenase)
- HAVCR1 (hepatitis A virus cellular receptor 1)
- HEY1 (hes related family bHLH transcription factor with YRPW motif 1)
- HNRNPA3 (heterogeneous nuclear ribonucleoprotein A3)
- HOMER2 (homer scaffold protein 2)
- HSP90B1 (heat shock protein 90 beta family member 1)
- IDH3B (isocitrate dehydrogenase (NAD(+)) 3 non-catalytic subunit beta)
- IER3IP1 (immediate early response 3 interacting protein 1)
- IFRD1 (interferon related developmental regulator 1)
- IFT81 (intraflagellar transport 81)
- IGFBP1 (insulin like growth factor binding protein 1)
- IGFBP6 (insulin like growth factor binding protein 6)
- IL17RC (interleukin 17 receptor C)
- IL22RA1 (interleukin 22 receptor subunit alpha 1)
- ITM2B (integral membrane protein 2B)
- IVD (isovaleryl-CoA dehydrogenase)
- JUN (Jun proto-oncogene, AP-1 transcription factor subunit)
- KCND3 (potassium voltage-gated channel subfamily D member 3)
- KCNK5 (potassium two pore domain channel subfamily K member 5)
- KRT19P2 (keratin 19 pseudogene 2)
- LILRB3 (leukocyte immunoglobulin like receptor B3)
- LMX1B (LIM homeobox transcription factor 1 beta)
- LOX (lysyl oxidase)
- LUM (lumican)
- MAP2K2 (mitogen-activated protein kinase kinase 2)
- MEIS3P1 (Meis homeobox 3 pseudogene 1)
- MFNG (MFNG O-fucosylpeptide 3-beta-N-acetylglucosaminyltransferase)
- MPZL1 (myelin protein zero like 1)
- MT1G (metallothionein 1G)
- MTMR7 (myotubularin related protein 7)
- NAV2 (neuron navigator 2)
- NBR1 (NBR1 autophagy cargo receptor)
- NCR3 (natural cytotoxicity triggering receptor 3)
- NOX4 (NADPH oxidase 4)
- NPAS1 (neuronal PAS domain protein 1)
- NPBWR2 (neuropeptides B and W receptor 2)
- NPR2 (natriuretic peptide receptor 2)
- NR0B1 (nuclear receptor subfamily 0 group B member 1)
- NR0B2 (nuclear receptor subfamily 0 group B member 2)
- NR2E3 (nuclear receptor subfamily 2 group E member 3)
- NR4A3 (nuclear receptor subfamily 4 group A member 3)
- OAZ2 (ornithine decarboxylase antizyme 2)
- ODR4 (odr-4 GPCR localization factor homolog)
- P4HA2 (prolyl 4-hydroxylase subunit alpha 2)
- PATJ (PATJ crumbs cell polarity complex component)
- PLK1 (polo like kinase 1)
- PPFIBP2 (PPFIB scaffold protein 2)
- PPIA (peptidylprolyl isomerase A)
- PPWD1 (peptidylprolyl isomerase domain and WD repeat containing 1)
- PRLH (prolactin releasing hormone)
- PRNP (prion protein (Kanno blood group))
- PRR14 (proline rich 14)
- PSMA2 (proteasome 20S subunit alpha 2)
- PTK2B (protein tyrosine kinase 2 beta)
- PTPRC (protein tyrosine phosphatase receptor type C)
- PTPRJ (protein tyrosine phosphatase receptor type J)
- SLC27A3 (solute carrier family 27 member 3)
- SLC66A2 (solute carrier family 66 member 2)
- SMYD3 (SET and MYND domain containing 3)
- SPR (sepiapterin reductase)
- ST8SIA3 (ST8 alpha-N-acetyl-neuraminide alpha-2,8-sialyltransferase 3)
- TBC1D22B (TBC1 domain family member 22B)
- TOX4 (TOX high mobility group box family member 4)
- VCL (vinculin)
- VIPAS39 (VPS33B interacting protein, apical-basolateral polarity regulator, spe-39 homolog)
- WSB1 (WD repeat and SOCS box containing 1)
- ZNF780B (zinc finger protein 780B)

Down-regulated or lower (65):
- AOAH (acyloxyacyl hydrolase)
- APOC4 (apolipoprotein C4)
- ARHGAP33 (Rho GTPase activating protein 33)
- ARL6IP4 (ARF like GTPase 6 interacting protein 4)
- ASGR2 (asialoglycoprotein receptor 2)
- ATP2A3 (ATPase sarcoplasmic/endoplasmic reticulum Ca2+ transporting 3)
- BAD (BCL2 associated agonist of cell death)
- BCAT1 (branched chain amino acid transaminase 1)
- BCL6 (BCL6 transcription repressor)
- BUB1 (BUB1 mitotic checkpoint serine/threonine kinase)
- C2 (complement C2)
- C2CD2 (C2 calcium dependent domain containing 2)
- CACNA1C (calcium voltage-gated channel subunit alpha1 C)
- CAPRIN2 (caprin family member 2)
- CASP2 (caspase 2)
- CDC42 (cell division cycle 42)
- CDH19 (cadherin 19)
- CDK9 (cyclin dependent kinase 9)
- DDX3X (DEAD-box helicase 3 X-linked)
- DHX29 (DExH-box helicase 29)
- DLGAP1 (DLG associated protein 1)
- DOCK9 (dedicator of cytokinesis 9)
- E2F4 (E2F transcription factor 4)
- EPS8L2 (EPS8 signaling adaptor L2)
- ETV4 (ETS variant transcription factor 4)
- FBXO9 (F-box protein 9)
- GABRR2 (gamma-aminobutyric acid type A receptor subunit rho2)
- GALR3 (galanin receptor 3)
- GATA3 (GATA binding protein 3)
- GLI2 (GLI family zinc finger 2)
- GNAS (GNAS complex locus)
- GPX1 (glutathione peroxidase 1)
- GRB10 (growth factor receptor bound protein 10)
- HNRNPH2 (heterogeneous nuclear ribonucleoprotein H2)
- HNRNPL (heterogeneous nuclear ribonucleoprotein L)
- HSD17B12 (hydroxysteroid 17-beta dehydrogenase 12)
- ICAM3 (intercellular adhesion molecule 3)
- LAMA3 (laminin subunit alpha 3)
- LINC00574 (long independently transcribed non-coding RNA 574)
- MAPKAPK2 (MAPK activated protein kinase 2)
- MTFR1 (mitochondrial fission regulator 1)
- NCOA3 (nuclear receptor coactivator 3)
- NIBAN1 (niban apoptosis regulator 1)
- NUS1P3 (NUS1 pseudogene 3)
- PCNX4 (pecanex 4)
- PGRMC1 (progesterone receptor membrane component 1)
- PIK3C3 (phosphatidylinositol 3-kinase catalytic subunit type 3)
- PIN1 (peptidylprolyl cis/trans isomerase, NIMA-interacting 1)
- PSIP1 (PC4 and SRSF1 interacting protein 1)
- PYGL (glycogen phosphorylase L)
- QTGAL (queuosine-tRNA galactosyltransferase)
- RECK (reversion inducing cysteine rich protein with kazal motifs)
- RPP38 (ribonuclease P/MRP subunit p38)
- RRP8 (ribosomal RNA processing 8)
- SATB1 (SATB homeobox 1)
- SBSPON (somatomedin B and thrombospondin type 1 domain containing)
- SEC61A2 (SEC61 translocon subunit alpha 2)
- SLC35F6 (solute carrier family 35 member F6)
- SMNDC1 (survival motor neuron domain containing 1)
- SNTB2 (syntrophin beta 2)
- SOCS2 (suppressor of cytokine signaling 2)
- STX4 (syntaxin 4)
- SUZ12 (SUZ12 polycomb repressive complex 2 subunit)
- TNFRSF21 (TNF receptor superfamily member 21)
- ZNF451 (zinc finger protein 451)
